Organism: Homo sapiens
Source: Harmonizome dataset Carcinogenome Chemical Perturbation Carcinogenicity Signatures
Set type: small molecule perturbation
Association: gene-small molecule perturbation associations by differential expression of gene following small molecule perturbation
Measurement: gene expression by L1000 assay

Increased expression (441):
TLR4, CDPF1, CASP2, HBA1, GHR, CHMP6, TBC1D10C, FCHO1, TLR8, NR1H2, CAPN1, ETS1, CD300C, TBX2, PAX2, FPR2, PRR7, APOBR, E2F2, HBB, LILRA5, OR10J1, OSTF1, RECK, TRIM66,
SMAD9, FAM76A, SLC8B1, AOAH, DNAJC17, PTPRC, IGSF6, TRABD, BICDL1, ARL4C, BAX, FN3K, SOX2, ARHGEF16, LYZL6, CDC42EP1, MZB1, AMOT, MARCHF1, CYBB, CYP26A1, TP73, ICAM1, GPR132, KRT32,
HIGD1B, ERMAP, SLC22A17, ANGPT4, PACSIN3, RALA, APOL3, AMT, MYO3A, RPGRIP1, CDC25A, MUC1, OR1D4, MOB3B, RGS4, ITIH4, NFKBIE, SIGLEC9, INPP5B, BEX4, P2RY4, PDE6B, MTA2, RLN2, KCNA1,
ZFPM2, FAM131B, PRRG3, PARM1, CLEC7A, KRT85, SLC25A22, ABHD8, CHAC1, P2RX7, CCNE2, NCS1, TEDC2, DCN, TMEM143, SEC31B, ACVR2B, DRC4, ZNF132, TAS2R3, CCP110, KLRG1, RASAL1, STIMATE, PCDHGA9,
SYN3, LILRA6, MYOZ3, ASPN, NACAD, GHRHR, LHX1, CD300A, TLR7, C8G, MARCHF2, TRIM46, FSD1, ITIH1, SLCO1B1, MAPK10, ARC, KCNJ14, DIPK2B, CEPT1, ADAM20, ARMCX5-GPRASP2, PIK3R5, GPR27, ZNF671,
ZNF124, THBS2, NPY4R2, LDAF1, A4GNT, PKIA, COL4A4, FGF21, FGL2, ELAC1, SLC22A14, CLDN11, G6PC2, TM6SF1, OR5I1, PRR14L, EEF1A2, FBXL8, CHAF1A, SNN, RARRES2, MMP27, GSTCD, CTSD, FMO1,
RHBDL1, PILRA, HOOK3, CABP5, SYP, DGKQ, IL20RA, BAK1, NR5A1, DRP2, HYI, FUT6, SYN1, PTGER1, SCIN, PSKH1, SEPTIN4, CSH2, CHRNG, MOCS1, WDR76, MTMR10, CASP1, PLEKHA2, DUOX2,
EPHA3, GHRH, B3GAT1, CD84, LILRA1, EMILIN2, RFPL2, PTPRS, DPYSL4, PACS1, OPN1SW, ISYNA1, CNTN2, OR10H3, TBR1, TEX14, ZNF835, EMC10, FGD2, PRDM12, LIN7B, LY96, CYP2J2, EPHA1, ERLIN2,
DOC2B, CNTFR, OR2S2, KLK15, SYNDIG1, PLEKHF2, DDR1, RASL10A, VENTX, MEGF6, ADGRG1, HTN3, GPR176, VNN2, OR1A2, FSHR, PGAP4, FDXR, CLEC4A, GPRC5D, SHC2, CDADC1, CD101, EPN3, MXRA5,
GALR3, RIPK1, SWAP70, DOK3, FBP1, FGR, NXPH3, EDA2R, EFHD1, C5, HSD17B6, AIG1, EIF5AL1, STK38, TMEM160, IFNGR1, ADAMTS12, MAPK8IP1, IFNAR1, ADAM11, PCDHA10, ADIRF, CHST5, FES, FCGR2B,
SEMA4A, OR12D3, ZP2, GRIN2B, LOC107987479, CDX4, MDM4, PMFBP1, TLR1, SIX6, CD1E, GJA5, APCS, LRRC40, CALCRL, TRIM22, OR2H1, AP3B2, IL12RB1, CRB1, ALOX5, ADH1A, SFXN1, SNAPC4, ERBB4,
ZNF804A, LOC124900193, FECH, LYN, OXT, SLC20A2, KLHL35, CLDN14, NPAP1, PTPRU, E2F1, EMCN, OLFML1, PCYT2, JCHAIN, TAF6L, CXCR1, ZNF415, DNAAF8, ZNF221, GUCY2F, LOC102724023, S1PR5, KCNQ1, NGB,
INSRR, CDC45, ACVRL1, FGF7, BMP7, POLM, CHRM4, ZNF219, MYCT1, ARL15, PRKACB, SLC6A12, KCNJ4, GCGR, P2RX6, HELLS, FANCF, AVPR1B, NT5DC2, MYO15A, GABRQ, MAP4K2, CDH11, KIF26B, KRT83,
FOXE3, TMEM223, DCAF1, HOXA6, PARD6A, RIC3, CAPN5, KCNQ2, PRDM11, MUC2, NEUROD2, PYHIN1, FMO3, MNDA, PAX1, RGS16, INTS1, SLC25A10, SH2B2, ADM2, HCN4, OVOL1, ID4, LOC124906280, GGT5,
CPLANE2, CACNA2D2, PITPNM3, NOTCH4, GPR31, CCR2, PAX8, CLN6, IMPG2, KCNC4, CHRNB2, IL25, MSR1, WNT2, NAA40, STX12, ADAMTS2, CACNB1, FFAR3, ZNF154, SPOCK3, CEL, SH2D3C, H2AP, CCDC33,
NCR2, PSMB9, NLRP3, SALL2, HSPA6, CACNA1H, PRODH, ROGDI, CARD14, OVOL3, MTNR1A, RRH, NCAPH2, FILIP1L, CHRM5, RFPL3, SGSM3, INCENP, CNTNAP3B, KRT35, RFX2, CDT1, MGAM2, MRLN, TULP2,
CRYBB1, NPDC1, ELL3, TLR6, KANK3, SLC15A3, SCN8A, PELI1, OCM2, TCF7L1, LOC100652777, GRIA4, ZNF528, HHLA1, PTK2B, CTSO, HPX, RNF115, RADX, KIAA0319L, MCPH1, HRK, POM121, SH3TC1, CD1B,
CENPO, HOXB2, CPLX3, NMBR, MYL2, RASSF7, OPRL1, GCAT, STMN3, CDIP1, WNT3, RAP1GAP, FRMPD4, TCEA2, SIGLEC7, H4C7

Decreased expression (82):
UBE2C BASP1 KIF20A KIF14 CDC20 NCAPD2 PSRC1 TOP2A AURKA KDM3A PLK1 CAB39 VAT1 CRTAP POLR2I CCNB2 TMEM147 KIF4A THAP11 HJURP CDKN3 LBR CDCA3 CCNA2 INPP4B
PCCB TPX2 TBCB SYNGAP1 CENPA DLGAP5 CDC25B MAP4K4 COX6B1 CLTC LOC112694756 CKAP5 ANAPC1 PDCD5 TMEM185B ASPM PPP2R3C LRPAP1 TRIP12 AKT1 TSC22D1 AURKB WDR12 RBM42 RACGAP1
NCBP2 MAP3K4 IARS2 MYC PHKA1 KCTD5 CAPN7 PSMD8 SMARCAL1 TSKU RRAGA STAMBP RPN2 MIDEAS GRWD1 SKIC2 ZNF146 TOMM34 PSMC4 TACC3 PTPN12 DYNLL1 TCERG1 NGRN DYNLRB1
TTK SEC13 UBE3C TGFBI NNT MNAT1 GPATCH1

Gene list: CRCGN016_MCF10A.WT.HP_24H:O21
tegafur 11.33 um perturbation at 24 h in MCF10A.WT.HP (Carcinogenome)
